Gene list: Genes Down-Regulated In Expression In VUB01 Vs VUB03 MPCs GSE7177
Species: Homo sapiens
Database: Enrichr library HDSigDB Human 2021
Study: GSE7177
Set type: gene signatures collected for Huntington's disease research
Resource: https://www.hdinhd.org/

Genes (46):
DOCK11 TTC32 RTL8C MEG3 ZNF800 EHD2 MAGED1 PJA1 ABCD1 IAH1 WDR90 GLA ITGB1BP1 COX7B DNAJC15 PHOSPHO2 AMMECR1 GYPC RWDD2B MUC3A B4GALT1 SPTY2D1 MAGT1 TAB3 RTL8B
UBQLN2 PAG1 WARS2 INPP5F CMC4 GSPT2 MED30 OXCT1 RTL8A RAB9A TXLNG PIR TUSC1 MUC3B NDUFB11 SELENON IDS L1CAM THOC2 NAP1L5 OTUD5
